# VGF

Organism: Homo sapiens
Source: Harmonizome dataset CM4AI KOLF21J CRISPRi Gene Perturbation Atlas
Set type: gene perturbation
Association: gene-gene perturbation associations by differential expression of gene A following perturbation of gene B
Measurement: gene expression by RNA-seq

VGF nerve growth factor inducible. This gene is specifically expressed in a subpopulation of neuroendocrine cells, and is upregulated by nerve growth factor. The structural organization of this gene is similar to that of the rat gene, and both the translated and the untranslated regions show a high degree of sequence similarity to the rat gene. The encoded secretory protein also shares similarities with the secretogranin/chromogranin family, however, its exact function is not known. [provided by RefSeq, Jul 2008] (NCBI Entrez Gene Database, 7425)

Increased expression (192):
S100A14, WEE2, S100A1, DRD3, CCL5, TM4SF5, PON1, IL1A, WT1, C5AR2, HBZ, PIGZ, ABCC9, SIX3, KISS1, PRSS21, TMEM238L, BMP5, SLC35G5, VTN, ZNF208, OR2AG1, CAMP, CYP4A11, RAB44,
OR10A4, PPBP, SERPINA10, LCN12, PAX2, MPP4, GRPR, C2orf78, HLA-DPA1, MYO16, TAS2R13, SPINK14, C1GALT1C1L, PNOC, MAGED4, TTLL8, MS4A15, GNAT3, RFPL3, SLC39A5, RSPO1, PRR29, CARD18, ARMCX5-GPRASP2, FOXC2,
STX11, SPEM1, SCEL, DDC, IRAG2, H3-5, TCIM, DNAI7, TMEM273, MCTS2, GREP1, FAM246C, CIMAP1B, TMDD1, ABCA8, LRRN4CL, C9, PARP3, GPR75, FOXL1, PLVAP, FABP9, OR2A25, ATP13A5, LIPK,
MAGEB3, GOLGA7B, TLR6, TBX3, LSP1, INSRR, S100P, RGS21, FAM90A12, GPATCH2, RAB40AL, TEX19, IL19, DSC1, P2RY13, RSPH10B, CGB2, IL36R, CLEC4D, RIPK3, MEFV, AKNAD1, SPO11, CAMK2A, NANOGNB,
BCL2A1, APOC4, ANKRD20A1, HLA-DQA1, C1orf185, CCNA1, GAS2L2, HPGDS, IL27, KCNA5, KCNA2, TYR, MOBP, CSF1R, TMPPE, FRYL, F13B, OR52N5, B4GALNT1, TG, IL9R, MYF5, FNDC9, HIC1, NUTM2B,
ANGPTL5, FOXG1, TAS2R46, CD84, PITX2, RNASE9, HOXB7, CD34, PGM5, LVRN, CLEC2A, NLRP3, CD226, TIGIT, C17orf107, NPC1L1, AMIGO3, TSPAN32, HYOU1, DMTN, CACNA1I, MAP6D1, CNGB3, CXCR4, RBM4B,
FBRSL1, PLEKHG3, HTR7, DAG1, C11orf86, HES2, GABRA1, CFAP91, PRDM15, XNDC1N, TNFRSF10B, GRIK3, GASK1A, ATP10A, KRTDAP, CLDN9, TXNDC12, RHOBTB1, CHST12, SLC12A9, ACSL1, FAM86B1, AURKC, DYNAP, ARHGAP22,
PEAK1, FAM219A, KCNH5, PEX14, NEURL4, WDR55, NT5DC3, ZNF607, C1orf162, DCAF8, SPIRE2, NEURL2, GNB1L, JAG2, MLXIP, TCEANC2, TASOR

Decreased expression (84):
PEAK3, ACP5, NCF2, HAUS5, ANXA1, ADAMTS9, FAM167A, CD274, DAND5, SLC7A4, IL22RA1, NRSN1, CX3CL1, MFAP5, OR10A2, GUCY2F, PSCA, TRIM16, CRYGB, CYP2E1, PRSS22, SOX21, PRB2, HS3ST1, TM4SF19,
IL31RA, PABPC1L2A, MYADML2, STOM, CD27, GDPD5, SCUBE1, KCNT1, ZNF575, TCEA3, CST1, MT2A, CXCR5, FAM178B, KCNF1, SH3GLB2, FNDC1, PTCHD1, IER2, SUSD4, FBXL22, GTPBP1, ANKZF1, ABHD13, ZNF773,
TFIP11, CDC42EP2, ABL2, SNAP25, ZNF253, EIF3B, ZNF441, DEPDC1, MCEE, HPS5, ZNF772, BEAN1, PPP1R15B, RPL22L1, KCNJ8, MTHFSD, MEOX2, CA3, L3MBTL3, RTF1, ZNF737, CDKL4, NDUFB9, MAGOHB, NIBAN2,
WDR72, ZNF836, CCNL1, TGFBR3, TMEM185A, CDKN1B, WDR26, SLC35F3, AMOTL1
